Set: INCB 3284
Species: Homo sapiens
Database: Harmonizome dataset DeepCoverMOA Drug Mechanisms of Action
Link: https://pubchem.ncbi.nlm.nih.gov/compound/11527661
Set type: drug perturbation
Association: gene-small molecule associations by differential expression of gene following small molecule perturbation
Measurement: protein expression by mass spectrometry

High expression (100):
SH2B3, TEN1, LMOD1, MYH16, MYO15A, NR1D2, APLP1, GVINP1, RUNDC1, NPHP1, KMT2B, NPHP3, ARHGAP22, BLOC1S5, ITGAM, E2F2, SBSN, CCDC66, GREB1, RGN, SRRD, ENTPD7, DUSP22, PIP, ARHGAP44,
NEU3, FCHO1, USP43, MCM9, PTPDC1, CCDC85C, LRRC7, SYN2, B2M, ADGRV1, TRIB1, ELAPOR2, PLCB4, FAM89A, RWDD1, ZNF320, MT2A, ATP23, ZSWIM7, AZGP1, AKNA, BBS9, SIPA1L2, JARID2, STK25,
ALKBH7, CCDC57, FANCL, RNASEH2C, ZNF593, LRRFIP1, HAS3, TFAP2E, TRIM11, ASPM, ATPSCKMT, RUSC2, BCL3, N4BP3, TIMM9, XBP1, CYBRD1, USB1, DUSP6, ODC1, PRXL2C, TBC1D30, RBM4B, NADK, GPR161,
TRIM44, THAP1, DNA2, KNSTRN, ROGDI, MLPH, SET, ODAD2, MMACHC, MTUS1, MALSU1, HAUS7, DRC4, CDC25C, UCK2, NES, HEMK2, IPMK, USP6NL, HROB, GTF3C6, RNF145, ACTBL2, MDM4, CENPT

Low expression (100):
- PPCDC (phosphopantothenoylcysteine decarboxylase)
- FBXL2 (F-box and leucine rich repeat protein 2)
- RCAN1 (regulator of calcineurin 1)
- OBSL1 (obscurin like cytoskeletal adaptor 1)
- FOSB (FosB proto-oncogene, AP-1 transcription factor subunit)
- CPE (carboxypeptidase E)
- TTC9 (tetratricopeptide repeat domain 9)
- CCND3 (cyclin D3)
- APOE (apolipoprotein E)
- OSCP1 (organic solute carrier partner 1)
- TACSTD2 (tumor associated calcium signal transducer 2)
- UGCG (UDP-glucose ceramide glucosyltransferase)
- COA4 (cytochrome c oxidase assembly factor 4 homolog)
- MED10 (mediator complex subunit 10)
- TMOD2 (tropomodulin 2)
- ZNF175 (zinc finger protein 175)
- STK17A (serine/threonine kinase 17a)
- TMSB10 (thymosin beta 10)
- JUN (Jun proto-oncogene, AP-1 transcription factor subunit)
- PTPRD (protein tyrosine phosphatase receptor type D)
- DBI (diazepam binding inhibitor, acyl-CoA binding protein)
- DOCK4 (dedicator of cytokinesis 4)
- GSKIP (GSK3B interacting protein)
- ABHD3 (abhydrolase domain containing 3, phospholipase)
- SLC22A23 (solute carrier family 22 member 23)
- PIM3 (Pim-3 proto-oncogene, serine/threonine kinase)
- C18orf32 (chromosome 18 open reading frame 32)
- F5 (coagulation factor V)
- SYTL2 (synaptotagmin like 2)
- CDKN1A (cyclin dependent kinase inhibitor 1A)
- FBXL15 (F-box and leucine rich repeat protein 15)
- FGGY (FGGY carbohydrate kinase domain containing)
- SESN1 (sestrin 1)
- ADGRG1 (adhesion G protein-coupled receptor G1)
- LIPA (lipase A, lysosomal acid type)
- VTN (vitronectin)
- TP53 (tumor protein p53)
- LRP10 (LDL receptor related protein 10)
- APOBEC3G (apolipoprotein B mRNA editing enzyme catalytic subunit 3G)
- ARHGEF10L (Rho guanine nucleotide exchange factor 10 like)
- SERPINE1 (serpin family E member 1)
- LMBRD1 (LMBR1 domain containing 1)
- MISO1 (mitochondrial inner membrane subdomain organizer 1)
- TCOF1 (treacle ribosome biogenesis factor 1)
- MED28 (mediator complex subunit 28)
- ANO8 (anoctamin 8)
- MYBPC1 (myosin binding protein C1)
- PLGRKT (plasminogen receptor with a C-terminal lysine)
- NCOA4 (nuclear receptor coactivator 4)
- ZNF564 (zinc finger protein 564)
- NRXN3 (neurexin 3)
- UBE2G2 (ubiquitin conjugating enzyme E2 G2)
- SNX11 (sorting nexin 11)
- UBTD1 (ubiquitin domain containing 1)
- PFKFB4 (6-phosphofructo-2-kinase/fructose-2,6-biphosphatase 4)
- TM7SF2 (transmembrane 7 superfamily member 2)
- SLC30A1 (solute carrier family 30 member 1)
- PCSK6 (proprotein convertase subtilisin/kexin type 6)
- TNFAIP1 (TNF alpha induced protein 1)
- IGFBP5 (insulin like growth factor binding protein 5)
- ISL2 (ISL LIM homeobox 2)
- PRG4 (proteoglycan 4)
- RNF13 (ring finger protein 13)
- RBKS (ribokinase)
- H2AC18 (H2A clustered histone 18)
- ANGPTL4 (angiopoietin like 4)
- ZNF205 (zinc finger protein 205)
- TRAF3IP2 (TRAF3 interacting protein 2)
- GJB3 (gap junction protein beta 3)
- CYP4F11 (cytochrome P450 family 4 subfamily F member 11)
- ADIRF (adipogenesis regulatory factor)
- TIMP3 (TIMP metallopeptidase inhibitor 3)
- CORO2B (coronin 2B)
- KDELR3 (KDEL endoplasmic reticulum protein retention receptor 3)
- RGL3 (ral guanine nucleotide dissociation stimulator like 3)
- CTSL (cathepsin L)
- DSE (dermatan sulfate epimerase)
- GRAMD2B (GRAM domain containing 2B)
- NOMO1 (NODAL modulator 1)
- ERH (ERH mRNA splicing and mitosis factor)
- SLC61A1 (solute carrier family 61 member 1)
- GALNT18 (polypeptide N-acetylgalactosaminyltransferase 18)
- SCNM1 (sodium channel modifier 1)
- PTRHD1 (peptidyl-tRNA hydrolase domain containing 1)
- SHFL (shiftless antiviral inhibitor of ribosomal frameshifting)
- LPIN1 (lipin 1)
- FBXW8 (F-box and WD repeat domain containing 8)
- RELCH (RAB11 binding and LisH domain, coiled-coil and HEAT repeat containing)
- ABCC5 (ATP binding cassette subfamily C member 5)
- RAB5IF (RAB5 interacting factor)
- ZRSR2 (zinc finger CCCH-type, RNA binding motif and serine/arginine rich 2)
- MYCBP (MYC binding protein)
- TRIAP1 (TP53 regulated inhibitor of apoptosis 1)
- AGPAT4 (1-acylglycerol-3-phosphate O-acyltransferase 4)
- MSRB2 (methionine sulfoxide reductase B2)
- FGFBP1 (fibroblast growth factor binding protein 1)
- HAL (histidine ammonia-lyase)
- ABHD4 (abhydrolase domain containing 4, N-acyl phospholipase B)
- CLTB (clathrin light chain B)
- BOLA1 (bolA family member 1)
